Gene list: GSE131649 4 V 10 HEMIN HUMAN
Species: Homo sapiens
Database: Enrichr library RummaGEO DrugPerturbations 2025
Study: GSE131649
Set type: genes differentially expressed after treatment with a drug or compound
Resource: https://rummageo.com/

Up-regulated or higher (365):
DIS3, HR, CTNNAL1, UAP1, CTSB, PSMD14, NOMO2, SFXN1, E2F4, PSMB5, PSMC4, C14orf119, TOM1, MED8, POLR2C, TAPBP, GOSR2, KRT10, BRF2, GOSR1, ZC3H11A, PANX2, GTF2E2, CBX5, TXN2,
CTSD, LRRC70, ATP6V1B1, H1-7, TUSC2, RARS2, EIF6, YKT6, PSMD4, HSPA14, MORF4L2, SSR1, SERPINI1, CDA, DRG2, OTULIN, FKBP14, PSMC3, EIF5, IFT20, BET1L, SEC13, SIKE1, RNF39, ZNF547,
SSX1, FBXL13, COG3, RARS1, CD86, LRWD1, PRDX1, ATP6V1D, LEMD2, NDUFAB1, TMEM243, SF3B2, FGF23, U2AF2, PSMB4, DYNLT2B, GCLM, PMM2, PSMB1, COPG1, OR2L3, STX5, TRPC6, YES1, CTSA,
SELENOM, ORC3, APBA1, KCTD5, ZNF469, YWHAG, P3H3, ZNF263, TBC1D7, SMC4, PITHD1, SLU7, PRPF4, PSMC6, SURF4, MRPL52, PSMD13, CHPF2, NSFL1C, CCND3, APOL1, ARL2BP, PSMC1, PNPLA6, CCDC9,
NQO1, COPA, PLD3, LNP1, CRISP1, NPRL3, CCDC77, LHFPL2, CHMP5, RAB12, SRFBP1, PSENEN, SRP54, PSMB6, TTF1, SCAF1, RIOK2, WDR46, SLC30A5, COG6, MOGS, RNF10, RNFT2, CIB1, BAK1,
ARFIP2, MSRB1, UBALD2, NF2, SEC23A, SCAMP3, PDXDC1, DDB1, PSMB7, TUBA4A, ATP1A4, TMEM158, CCNYL1, COPE, WRAP53, ELP5, RPS6KC1, HSD11B1, EMC3, MLKL, UBL4A, BCCIP, RFX3, PANK2, ERLEC1,
PGM3, SRPRB, SLC4A1AP, TATDN1, POMZP3, SLC10A3, ZNF652, AKR1B10, HDAC3, MTCH1, SLC39A6, NDUFAF1, PPME1, ARFGAP3, MAP3K11, RNF40, BTG3, C6orf62, CKS2, TSSC4, APOM, MCM5, BAG1, BORCS7, AURKA,
CADM2, GPAT3, RINT1, FASTKD5, COG7, COPB2, CYB561, TXLNA, MGST1, DOHH, POMGNT1, GORASP2, BOLA2-SMG1P6, PXDNL, SLC61A1, TMLHE, CA8, SLC39A13, ZNF622, ADIPOR1, ABHD17A, XAB2, GMPPB, HBE1, YIPF2,
MYH6, SH3GL1, AP2M1, GPKOW, BAD, YIPF3, CSTF3, RIC8A, DPY30, RAB1A, BUB1, TUBA4B, BPNT2, ALDH18A1, PSMC5, JMJD6, GMEB1, PRKCB, SEC24D, LZTS1, MTRF1L, PDXK, CELA3B, PPP1R11, RNF24,
ARCN1, BLZF1, PSMC2, DPH3, RDH8, MTX1, ALG2, TEKT3, GOLGA8B, LPGAT1, VDAC2, HACD3, MAGED2, MCEE, PEX12, PLCL2, XPNPEP3, RAB5IF, IL1B, GDI1, ANKRD55, ASAP2, TNFAIP8L2-SCNM1, RBM4B, TRIM37,
ZNF410, SLC35E1, PCDHGA5, HBG2, TBXAS1, AP1M1, FAM177A1, RETREG3, ADRM1, SERF2, OTUD5, ARF4, ARMC7, SAP18, KIAA0319, OST4, PSMB2, SEC61A1, TMEM115, NUP62, SRPRA, TBC1D30, UBE2M, RECQL, SEL1L3,
COPB1, PTPRJ, BABAM1, ERCC3, TMEM242, CDK11B, TSC22D4, ATG101, EEF1AKMT4, LMAN1, TENT5C, DPP9, TNIP2, CRIPT, GSR, GNL3, UBE2A, MLF2, ILK, SRP68, FOXC2, CALU, SEM1, TTC3, SLC39A1,
REEP5, FLNA, BPGM, MED10, VPS45, PLAUR, PSMA1, NIPAL4, TTC1, PPIF, FURIN, ACOT13, ENTPD7, UNC50, SAR1A, SLC48A1, ANXA5, SPAG5, UNC45A, HBA2, PDRG1, HBZ, VCP, CD2BP2, SLC40A1,
PRPF3, DAD1, SNX19, PTRH2, HBG1, PSMA5, HS3ST3A1, NME1-NME2, FTH1, SEC61G, UBQLN2, DDX51, MRPL46, SRP19, LRRC59, PELI2, NT5DC2, YIPF5, NCAPG, KDELR2, MAGEH1, TFG, EFCAB14, STK35, PRCC,
IER3IP1, ZC3HC1, GPR107, SCYL1, C9orf43, NRDC, PSMD3, ATG9A, MAGOHB, TMEM214, PSMB3, G0S2, GSTM4, POPDC3, PKM

Down-regulated or lower (284):
TAC3, SFXN3, ATP8B3, PKLR, UAP1L1, FGFR3, CCND1, CEP164, SRBD1, DUSP29, IQCK, ERBB3, NHLH1, HNRNPDL, HKDC1, REEP2, ATP2A2, LKAAEAR1, AK7, ROGDI, RND2, RBM6, TMCO6, ZNF747, MIDEAS,
CLDN7, TMEM50B, MTCL3, AQP10, CLTCL1, IFRD1, ACAD10, OSBPL5, TXNDC2, TRIM33, SENP7, MOSPD2, PLEKHG4, RSF1, ZNF563, FCGR2B, CHML, TPCN2, OR6C76, GAL3ST3, RAG1, HID1, ANGPTL6, ZNF467, MUC1,
DGKA, TMC6, SLC6A19, TMEM63B, MMACHC, KASH5, GAA, PPM1J, TIA1, ACBD4, HELZ2, SETD6, UNC13A, P2RX7, CES3, IL9R, ENTHD1, DSTYK, LRRC58, FOXO3, DCAF8L2, FSD1L, NAA40, NOXA1, CATSPERE,
ITGA2B, ACY1, TET2, HTR1F, STRA6, HSPG2, LTBP4, OBSCN, WASF1, ZHX3, SLC52A3, PCED1A, KAT6B, IL12RB2, UPK3B, SLC25A29, PIEZO1, MTMR4, MRPS25, HSD17B7, LCN2, TJP3, NRG2, TMEM141, INF2,
COX6B2, MUC3B, APOBEC3H, LGALS3, SPATA20, C10orf105, FGF5, TM7SF2, PNCK, RBM47, PRR22, RAD9A, EML2, ZNF497, TNFAIP3, NR2F2, C20orf96, USP54, MXRA8, APOBEC3G, OXLD1, C11orf21, GAD1, USP40, LCN12,
TMEM41B, NEB, CD37, AFF3, BMPR2, D2HGDH, OGT, VEGFA, FLT1, CCDC144A, MTERF2, S100A14, MSH5, EXOC3L4, PRKAA1, EPS8L2, SCRN2, IL16, DOC2A, SRPK3, MAGI3, TRMT44, CAPN11, CLCNKB, DOP1A,
SPON2, SLC27A3, ACRBP, TIMP3, FBF1, ZNF573, IFT70B, SLC22A31, SFXN2, TMEM150A, STARD4, RBP5, NLRP6, AGRN, VIPR2, TPH1, ADAMTSL4, ADTRP, KIDINS220, TMEM14A, SLC11A1, GLI1, FSTL3, TTC31, LRP6,
P3R3URF-PIK3R3, ZNF648, ENOSF1, TSEN2, MYO15B, KRI1, PPFIA4, NUDT13, RBM41, RNF44, KLF6, ADGRF5, PLPP7, PKP2, SETX, PYDC1, KISS1R, IRF6, PCOLCE, LAMA5, DERL3, TUBB4A, AP1S3, GALT, F8,
POTEC, TMC8, SCART1, OSCAR, NRBP2, PLXNB2, TLCD2, PTPRS, MFSD2B, H2BC4, BCKDK, DENND6B, IFT81, SYT3, MLXIPL, TTC21A, CCDC183, SLC67A1, MBLAC2, ZNF619, MTG1, SLC2A4, RENBP, KCNN4, CRB2,
SHC2, SCARF2, BTNL9, HYCC1, HOXC4, FNDC3B, MRC2, DNMT3B, PLEKHG2, AKAP11, RAB26, MINDY4, ITGB7, IL23A, RHAG, IL32, KRT80, PRR36, OR2AT4, TSPAN32, PI4KA, DES, ZNF649, CDK9, TGM1,
TARBP1, EXOSC6, ANK1, TNS4, SLC34A3, CLDN11, EXOC3L1, MUC4, CD74, KCNH5, PDCD1, PHYKPL, PABPC1L, USH1G, NAPRT, SMPDL3B, HPN, PAFAH2, LDHD, ALG12, VIL1, SLC26A7, LOXL3, CTC1, WNK4,
ACAP1, SCAMP1, SAMHD1, ZMYM3, AXL, RHBDF2, PRPF40B, FAM86B1, MELTF
